HLA-DMB
Homo sapiens, Harmonizome dataset LINCS L1000 CMAP CRISPR Knockout Consensus Signatures

major histocompatibility complex, class II, DM beta. HLA-DMB belongs to the HLA class II beta chain paralogues. This class II molecule is a heterodimer consisting of an alpha (DMA) and a beta (DMB) chain, both anchored in the membrane. It is located in intracellular vesicles. DM plays a central role in the peptide loading of MHC class II molecules by helping to release the CLIP (class II-associated invariant chain peptide) molecule from the peptide binding site. Class II molecules are expressed in antigen presenting cells (APC: B lymphocytes, dendritic cells, macrophages). The beta chain is approximately 26-28 kDa and its gene contains 6 exons. Exon one encodes the leader peptide, exons 2 and 3 encode the two extracellular domains, exon 4 encodes the transmembrane domain and exon 5 encodes the cytoplasmic tail. [provided by RefSeq, Jul 2008] (NCBI Entrez Gene Database, 3109)

Link: https://ncbi.nlm.nih.gov/gene/3109
Set type: gene perturbation
Association: gene-gene associations by differential expression of gene A following perturbation of gene B
Measurement: gene expression by L1000 assay

Increased expression (250):
SSBP2, SPRED2, PRKAR2B, CYP1B1, ENPP2, PCDH9, TUBB2A, NBEA, ANPEP, BEX1, SPRY2, TUBB2B, RTN2, NEFH, MATN2, HBB, NAV3, UCHL1, ADIRF, RGS5, DCLK1, NTS, CTSG, RTN1, C14orf132,
FGFR1, IDO1, GJA1, NID2, ADGRL2, CHI3L1, SRGN, ANK2, PLPP3, PKP4, SPRY1, EHD2, BASP1, PBX3, ITGA7, SLC3A1, NES, TNC, MSANTD2, IGFBP5, G0S2, CP, PFKFB3, ARHGAP29, PRUNE2,
ITGA4, DIXDC1, SLC4A4, ZEB1, TXLNA, RAB13, OPHN1, WDTC1, TIMM22, ARNT2, SLC75A1, NID1, ACTG2, UGDH, LSM5, FASN, EGLN3, IPO13, CA12, GBE1, STC1, PRG2, HOXC10, COLEC12, PFKM,
MYB, LEPR, CEP15, ADCY1, TSPAN12, PPP1R3C, UCP2, DPYD, PEG10, ELANE, TRRAP, ADGRF5, AUTS2, HOXB2, SMC1A, CPE, AKR1C2, ELOVL5, FGFR3, IRS1, CS, C7, CLIP3, SYT1, TFPI2,
RNASE3, AGPAT5, AKR1C1, GPR183, ZBTB18, RAI2, DPP4, REPIN1, ATP2B2, GARS1, SUPV3L1, ESPL1, PKD2, HMGB3, AGRN, PTN, ARMCX2, CD40, MAOA, PAN2, PCK1, TSPAN7, AZU1, HCRT, RAPGEF5,
OGN, GAPDH, CHRNA3, TMEM131L, SPRY4, EFNB2, ISYNA1, NOTCH3, SMTN, TRIM28, MTHFD1, FXYD1, ATP1A2, SLIT2, KIAA0930, TPSAB1, NEFM, DMPK, SLC4A2, CENPE, CLGN, NOVA1, SALL2, ARHGEF7, ZNF395,
ENPEP, GAL, CBX5, NME4, UBR4, P4HTM, ADGRL4, FIS1, NEIL3, PCOLCE2, CDH2, SHOX2, CD38, CNN3, ADAM9, AKR1C3, ACADVL, SCD5, GALC, PDZD8, CAV2, PLAAT3, SORBS1, AGTR1, FAM193A,
FAM149A, MEIS2, CLIC2, ABCB6, AGAP1, DIPK1A, XK, IGFBP2, CARMIL1, PRPF8, GSTA1, PDGFD, DGKD, PDGFRA, CMAHP, MAP1A, PAPSS2, CFD, DACH1, CDR2L, NANOG, FXYD2, SPAG5, TENM3, TNFAIP8,
GUCY1B1, APOD, FLRT3, NCAPD3, MS4A3, CYBRD1, STEAP3, CYP3A5, SUOX, INA, DMAC2, HNRNPA1, RCAN2, CLC, CRYM, PCOLCE, ACO1, TBC1D16, SYBU, PCGF2, PLK1, SLC7A1, SDC3, GTPBP1, ARG2,
CDC42BPB, JAG2, PNKP, EYA1, LPAR1, DPAGT1, PHKA2, CCL19, FLNC, ETV5, ZNF580, MID1, PLCL1, ESYT1, CADPS2, GFOD3P, NPY, SAP30, ELAC2, VARS1, COL3A1, PTPRD, SMS, FLT1, SORBS2

Decreased expression (249):
STXBP2, HERPUD1, RAD23B, FABP7, TACSTD2, SLPI, INHBA, FERMT1, TSPAN4, RBM34, CD59, ITGA6, COPS7A, TNNC1, MMP11, CLEC2B, S100P, FXYD3, COQ8A, CLTB, SERPINB5, IFI27, SKAP2, MICAL2, PALLD,
CD55, CSRP3, GALNT3, ODAM, HOPX, TPM4, STK10, KRT19, GNLY, FCN1, ESRP1, ANXA3, PDIA3, KLF2, EPCAM, SERPINA1, DSP, CEACAM6, CXADR, VAMP8, ARL6IP5, TSPAN13, SPRR1B, PI3, S100A7,
S100A2, SCNN1A, KLF6, RNF130, CALML5, LY6D, GPRC5A, DHRS2, IL32, NAGK, TIMP3, KLK10, DKK1, DSG3, RPS26, ERGIC2, BAX, TEX10, PODXL, ABLIM1, F2R, CCNA2, PERP, DSC2, MCL1,
CASP8, CAPRIN1, TNFSF10, PPBP, C1S, MMP7, ECM1, PLSCR3, IPO7, SH3YL1, ATP6V0E1, S100A12, RBMS1, ATP6V1G1, SPINT2, AP1S1, TIGAR, REEP5, KRT6A, CRK, SLC31A2, LAPTM4B, SPOCK2, IFIT1, DLST,
LRRFIP1, B4GALT4, LSP1, LXN, SPRR2B, PRKCQ, TRH, GABRP, ZWILCH, EMP1, ISG15, ARPC5, CEL, CST1, MUC5B, CCN2, ACP5, RHOB, EHF, FAM162A, CCNE2, SAMD9, CTTN, SMPDL3A, ISG20,
S100A10, CD52, MAGEA3, COL11A1, SCEL, MYL2, CD14, FYB1, OSTF1, DNAJB9, CBFB, GALNT12, LAMC2, BTG3, PIP5K1A, NCF4, BCL11B, COL10A1, BEX3, RGS10, SPRR1A, ST3GAL5, EIF1AY, ITK, PLEKHA1,
RAB11FIP1, MAGEA12, F2RL1, RELB, FAM30A, HCRTR1, ID3, CD163, CSTB, RFTN1, DNASE2, IFITM3, HMGCS1, LPIN1, GPX1, ANXA6, TXNDC9, TPM3, PDLIM2, FST, PSMD10, CLEC7A, ADAT1, TCN1, IL1A,
GPM6B, ZMAT3, KLF5, NMRK1, CKS2, MYH2, FADD, PLAUR, GPR171, TNFAIP3, CHIC2, LTF, GTF2H1, SP110, CAPN3, STX7, SGPP1, AK1, CACNA1A, SFTPD, RIOK3, CRCT1, PTK2, PRKACB, ELF1,
CAMK2N1, HSP90AA1, ATP6V1C1, SPINK5, GLIPR1, FAM120A, ENC1, MXRA5, PIGP, NCF2, PTTG1IP, ADCY7, PTER, TRMT2B, SPRR3, GNAS, CXCL13, TOMM20, LY96, KRT6B, CLIC3, RIN3, CNBP, IQGAP2, RHCG,
ATP5F1C, ST3GAL1, TNNI2, CD48, ACTA1, TMEM9B, SPHK1, CTSV, PLAU, ABCG1, TWF2, DSG1, TDRD7, MAGT1, IL6ST, FOXA2, GZMA, EEIG1, FPGS, ELL2, CYTH4, ZNF91, TTN, RNFT1
